CPC006 VCAP 24H-BRD-K53903639-80.0
Homo sapiens, Enrichr library LINCS L1000 Chem Pert

Set type: genes differentially expressed after treatment with a drug or compound
Resource: https://clue.io/

Up-regulated or higher (184):
AASS, ABCE1, ACAA2, ACBD3, ACKR4, ACSF2, ADAMTS8, ADAR, ADCK2, ADCYAP1, AKT1, ALDH1L1, ALDH2, ALDH3A2, ALDH3B1, ALMS1, ALOX5AP, ANKRA2, APBA1, APIP, APLNR, APMAP, APOE, ARHGEF17, ARHGEF18,
ARID4B, ARPC2, ARTN, ASCC3, ATP5MJ, AURKA, AZU1, BABAM2, BAX, BMP1, BTD, CACNA1I, CALCRL, CALM1, CAPRIN1, CARD10, CASKIN2, CBLL1, CCDC144A, CCKAR, CCNA2, CCT8L2, CCZ1, CD47, CD81,
CDC14B, CDKN2D, CENPS, CEP68, CEP85, CFH, CHRM5, CHRNG, CLCNKB, CLEC11A, CLEC16A, CLU, COL4A3, COLGALT2, COQ8A, COX7A2, COX7C, CPA2, CPSF7, CRB1, CRBN, CREB1, CREBBP, CREM, CRY2,
CTSE, CTTN, CUL5, CYLD, DCAF11, DDR2, DGKD, DGKE, DHRS12, DHX9, DIO3, DMWD, DPT, DPYSL4, DST, ECHS1, EHD3, ENPP1, EP300, EPS8, ERG, ESYT1, ETAA1, ETV2, EYA2,
FBXO9, FERMT2, FFAR2, FKBP1A, FLNA, FLT1, FRMD8, GAL, GAR1, GCLC, GHRHR, GPD2, GREM1, GTPBP8, H2BC8, HBB, HES1, HLA-DRA, HOXB8, IFNW1, IFT74, IGF1R, IL17RB, IL17RC, IL1R2,
ITGA8, ITGB3, ITSN1, KAT8, KIF25, KLHL11, KRT15, LINC00574, LRCH1, MAPKAPK5, MELK, MEST, METTL4, MIA2, MLLT11, MRPS16, MTHFR, NALF2, NFATC4, NOC2L, NPBWR2, NPRL2, NR2F6, NRF1, NRSN2,
NRTN, OAT, P2RY2, PAK4, PID1, PKP3, PLS1, PMP22, PMPCA, PNLIPRP2, POLG2, PPARG, PPP2R5B, PRKCI, RAB15, RABL6, RBCK1, RFC5, RPAP1, SGF29, SKIC2, SMAD3, SNX6, SPAG7, ST3GAL6,
STK10, TANC2, TBC1D1, TGM2, TMEM230, TOP2A, TPI1, TRIM2, ULK2

Down-regulated or lower (114):
ABCF1, ADAM3A, ADGRE3, AEBP1, ALOX12, ALOX12B, AMD1, AMH, ANKHD1, ARHGAP25, ARHGAP26, ARL1, ARMC8, ASAP3, ASGR1, ATP2C1, ATP8B4, AUH, AURKA, BCL6, BMP1, BZW1, C7, C8orf44, CABIN1,
CCND2, CCP110, CDC16, CDC42, CDC42EP3, CEP57, CHD1L, CHD9, CHRNA4, CIAO3, CLSTN1, CNOT4, COX5B, CR2, CROCC, CSPG5, CTTN, CUL9, CYP1A1, CYP2C9, DAXX, DDOST, DDX6, DLGAP1, DNAJB5,
DNAJC9, DOT1L, DPP6, DSCC1, EED, EGFR, EIF2B1, FABP7, FASLG, FBLN1, FER1L4, FERMT2, FGF2, FLJ11292, FLNB, FOLH1, FXYD3, GABPB1, GABRA4, GK, GNAS, GPX7, GSK3A, GUCY1A2, H2AC6,
H3C12, HDGFL3, HGFAC, HMGCR, HNRNPC, IARS2, IL1B, IQSEC3, LAGE3, LPGAT1, MOCS2, MRPL19, MYL9, NPC1, PAFAH1B3, PAICS, PGRMC1, PPP1R13B, PRKACA, PRR15L, PSMG1, PTPRC, RAB3A, RFX5, RMDN3,
SACK1E, SHB, SIRAL2, SLC25A46, SMNDC1, ST3GAL5, STAT5B, TGFBR2, TLE1, TRAM2, UBE3B, UBE3C, URI1, ZMYM2
